Organism: Mus musculus
Source: Enrichr library HDSigDB Mouse 2021
Set type: gene signatures collected for Huntington's disease research
Resource: https://www.hdinhd.org/

Genes (90):
- Crabp1 (cellular retinoic acid binding protein I)
- Usp50 (ubiquitin specific peptidase 50)
- Cystm1 (cysteine-rich transmembrane module containing 1)
- Btg3 (BTG anti-proliferation factor 3)
- Lsm7 (LSM7 homolog, U6 small nuclear RNA and mRNA degradation associated)
- Gemin6 (gem nuclear organelle associated protein 6)
- Efcab10 (EF-hand calcium binding domain 10)
- Qpct (glutaminyl-peptide cyclotransferase (glutaminyl cyclase))
- Tbx18 (T-box18)
- Grin3b (glutamate receptor, ionotropic, NMDA3B)
- Myct1 (myc target 1)
- Mxd3 (Max dimerization protein 3)
- Thnsl1 (threonine synthase-like 1 (bacterial))
- Tmem150b (transmembrane protein 150B)
- Rdh12 (retinol dehydrogenase 12)
- Bloc1s4 (biogenesis of lysosomal organelles complex-1, subunit 4, cappuccino)
- Tpd52l1 (tumor protein D52-like 1)
- Ido1 (indoleamine 2,3-dioxygenase 1)
- Insrr (insulin receptor-related receptor)
- Def6 (differentially expressed in FDCP 6)
- Tcf7 (transcription factor 7, T cell specific)
- Fbln7 (fibulin 7)
- Arl15 (ADP-ribosylation factor-like 15)
- Ppp1r3e (protein phosphatase 1, regulatory subunit 3E)
- Mat2b (methionine adenosyltransferase 2 non-catalytic beta subunit methionine)
- Zranb3 (zinc finger, RAN-binding domain containing 3)
- Abracl (ABRA C-terminal like)
- Slc6a13 (solute carrier family 6 (neurotransmitter transporter, GABA), member 13)
- Lamtor3 (late endosomal/lysosomal adaptor, MAPK and MTOR activator 3)
- Cavin1 (caveolae associated 1)
- Scamp3 (secretory carrier membrane protein 3)
- Casp7 (caspase 7)
- Gcc1 (golgi coiled coil 1)
- Ndufaf1 (NADH:ubiquinone oxidoreductase complex assembly factor 1)
- Mcfd2 (multiple coagulation factor deficiency 2)
- Hmgn2 (high mobility group nucleosomal binding domain 2)
- Eif4a2 (eukaryotic translation initiation factor 4A2)
- Coch (cochlin)
- Gpx8 (glutathione peroxidase 8 (putative))
- Arl6ip6 (ADP-ribosylation factor-like 6 interacting protein 6)
- Ndufaf2 (NADH:ubiquinone oxidoreductase complex assembly factor 2)
- Sema3g (sema domain, immunoglobulin domain (Ig), short basic domain, secreted, (semaphorin) 3G)
- Fzd6 (frizzled class receptor 6)
- Fscn2 (fascin actin-bundling protein 2)
- Fkbp7 (FK506 binding protein 7)
- Clec2f (C-type lectin domain family 2, member f)
- Ccdc126 (coiled-coil domain containing 126)
- Uaca (uveal autoantigen with coiled-coil domains and ankyrin repeats)
- Dgkb (diacylglycerol kinase, beta)
- Tram1l1 (translocation associated membrane protein 1-like 1)
- Cnot7 (CCR4-NOT transcription complex, subunit 7)
- Emp3 (epithelial membrane protein 3)
- Coa6 (cytochrome c oxidase assembly factor 6)
- Depp1 (DEPP1 autophagy regulator)
- Kcns2 (K+ voltage-gated channel, subfamily S, 2)
- Fancf (Fanconi anemia, complementation group F)
- Dram1 (DNA-damage regulated autophagy modulator 1)
- Mall (mal, T cell differentiation protein-like)
- Kcnmb1 (potassium large conductance calcium-activated channel, subfamily M, beta member 1)
- Mrpl9 (mitochondrial ribosomal protein L9)
- Col4a3 (collagen, type IV, alpha 3)
- Zc2hc1a (zinc finger, C2HC-type containing 1A)
- B3gnt3 (UDP-GlcNAc:betaGal beta-1,3-N-acetylglucosaminyltransferase 3)
- Map3k7cl (Map3k7 C-terminal like)
- Rab40b (Rab40B, member RAS oncogene family)
- Filip1l (filamin A interacting protein 1-like)
- Drd1 (dopamine receptor D1)
- Ubxn2b (UBX domain protein 2B)
- Clmp (CXADR-like membrane protein)
- Gpx6 (glutathione peroxidase 6)
- Mrc1 (mannose receptor, C type 1)
- Ocln (occludin)
- Lratd1 (LRAT domain containing 1)
- Brf2 (BRF2, RNA polymerase III transcription initiation factor 50kDa subunit)
- Pld5 (phospholipase D family member 5)
- Slc25a47 (solute carrier family 25, member 47)
- Lancl3 (LanC lantibiotic synthetase component C-like 3 (bacterial))
- Vat1l (vesicle amine transport protein 1 like)
- Cdpf1 (cysteine rich, DPF motif domain containing 1)
- Calhm5 (calcium homeostasis modulator family member 5)
- Ptpn7 (protein tyrosine phosphatase, non-receptor type 7)
- Fas (Fas cell surface death receptor)
- Mrpl16 (mitochondrial ribosomal protein L16)
- Gzmm (granzyme M (lymphocyte met-ase 1))
- Edar (ectodysplasin-A receptor)
- Nap1l2 (nucleosome assembly protein 1-like 2)
- Cdkn1c (cyclin dependent kinase inhibitor 1C)
- Mterf2 (mitochondrial transcription termination factor 2)
- Ptprcap (protein tyrosine phosphatase receptor type C polypeptide-associated protein)
- Krt9 (keratin 9)

Gene set: Mouse Direct Spiny Projection Neuron Markers (Blue Genes) PMID30811995
Study: PMID:30811995
